CRCGN014_HEPG2_3H:H04
Homo sapiens, Harmonizome dataset Carcinogenome Chemical Perturbation Carcinogenicity Signatures

methacrylonitrile 41.8 um perturbation at 3 h in HEPG2 (Carcinogenome)

Set type: small molecule perturbation
Association: gene-small molecule perturbation associations by differential expression of gene following small molecule perturbation
Measurement: gene expression by L1000 assay

Increased expression (37):
- ABCC5 (ATP binding cassette subfamily C member 5)
- GPATCH8 (G-patch domain containing 8)
- CEP57 (centrosomal protein 57)
- TREM1 (triggering receptor expressed on myeloid cells 1)
- HERC6 (HECT and RLD domain containing E3 ubiquitin protein ligase family member 6)
- INPP4B (inositol polyphosphate-4-phosphatase type II B)
- MAP7 (microtubule associated protein 7)
- BACE2 (beta-secretase 2)
- E2F2 (E2F transcription factor 2)
- MLLT11 (MLLT11 transcription factor 7 cofactor)
- NOTCH1 (notch receptor 1)
- CCDC92 (coiled-coil domain containing 92)
- STK10 (serine/threonine kinase 10)
- KIF14 (kinesin family member 14)
- DCUN1D4 (defective in cullin neddylation 1 domain containing 4)
- CHMP6 (charged multivesicular body protein 6)
- NUDT9 (nudix hydrolase 9)
- ANKRD49 (ankyrin repeat domain 49)
- PRKCH (protein kinase C eta)
- NOSIP (nitric oxide synthase interacting protein)
- TLR4 (toll like receptor 4)
- LYN (LYN proto-oncogene, Src family tyrosine kinase)
- IKBKE (inhibitor of nuclear factor kappa B kinase subunit epsilon)
- STIMATE (STIM activating enhancer)
- DIPK1A (divergent protein kinase domain 1A)
- CYCS (cytochrome c, somatic)
- CORO1A (coronin 1A)
- CD302 (CD302 molecule)
- CARMIL1 (capping protein regulator and myosin 1 linker 1)
- RPL36A (ribosomal protein L36a)
- CCNF (cyclin F)
- RETREG3 (reticulophagy regulator family member 3)
- CXCL2 (C-X-C motif chemokine ligand 2)
- WASF3 (WASP family member 3)
- RPL18A (ribosomal protein L18a)
- COPS7A (COP9 signalosome subunit 7A)
- PARL (presenilin associated rhomboid like)

Decreased expression (20):
SLC7A5 OXA1L ST6GALNAC2 PCNA PPP2R3C CCNB2 ZNF586 GTPBP8 CNDP2 VAT1 IARS2 MAP4K4 LDHD CTSD CSK BAMBI SLC35F2 TMEM106B ASAH1 EIF5
